Gene list: etanidazole-6211
Species: Homo sapiens
Database: Harmonizome dataset CMAP Signatures of Differentially Expressed Genes for Small Molecules
Set type: small molecule perturbation
Association: gene-small molecule associations by differential expression of gene following small molecule perturbation
Measurement: gene expression by microarray

Increased expression (100):
- ZFPL1 (zinc finger protein like 1)
- FSCN1 (fascin actin-bundling protein 1)
- B4GALT1 (beta-1,4-galactosyltransferase 1)
- ZNF442 (zinc finger protein 442)
- GADD45G (growth arrest and DNA damage inducible gamma)
- AKAP9 (A-kinase anchoring protein 9)
- PILRA (paired immunoglobin like type 2 receptor alpha)
- HNRNPD (heterogeneous nuclear ribonucleoprotein D)
- ZFP30 (ZFP30 zinc finger protein)
- HOXB7 (homeobox B7)
- SP110 (SP110 nuclear body protein)
- ZFYVE9 (zinc finger FYVE-type containing 9)
- PRKAR1B (protein kinase cAMP-dependent type I regulatory subunit beta)
- HNMT (histamine N-methyltransferase)
- CYP1A1 (cytochrome P450 family 1 subfamily A member 1)
- DHX35 (DEAH-box helicase 35)
- RIN1 (Ras and Rab interactor 1)
- PPP2R3A (protein phosphatase 2 regulatory subunit B''alpha)
- IL12B (interleukin 12B)
- AP2A2 (adaptor related protein complex 2 subunit alpha 2)
- FBXL18 (F-box and leucine rich repeat protein 18)
- RCAN1 (regulator of calcineurin 1)
- PTPN21 (protein tyrosine phosphatase non-receptor type 21)
- B9D1 (B9 domain containing 1)
- SPTBN1 (spectrin beta, non-erythrocytic 1)
- PDGFA (platelet derived growth factor subunit A)
- SPTAN1 (spectrin alpha, non-erythrocytic 1)
- AKAP11 (A-kinase anchoring protein 11)
- FBXO21 (F-box protein 21)
- SAFB2 (scaffold attachment factor B2)
- NF1 (neurofibromin 1)
- ASPHD1 (aspartate beta-hydroxylase domain containing 1)
- DNAJC28 (DnaJ heat shock protein family (Hsp40) member C28)
- LSM14B (LSM family member 14B)
- LRRC41 (leucine rich repeat containing 41)
- ADGRG1 (adhesion G protein-coupled receptor G1)
- HNF1B (HNF1 homeobox B)
- STX1A (syntaxin 1A)
- BCKDHB (branched chain keto acid dehydrogenase E1 subunit beta)
- ARSB (arylsulfatase B)
- ANK1 (ankyrin 1)
- AKR1C2 (aldo-keto reductase family 1 member C2)
- ABCC2 (ATP binding cassette subfamily C member 2)
- PYCR3 (pyrroline-5-carboxylate reductase 3)
- TRIM14 (tripartite motif containing 14)
- SPDEF (SAM pointed domain containing ETS transcription factor)
- INPP5B (inositol polyphosphate-5-phosphatase B)
- GOSR1 (golgi SNAP receptor complex member 1)
- SPATA2 (spermatogenesis associated 2)
- FGFR1 (fibroblast growth factor receptor 1)
- TUBGCP5 (tubulin gamma complex component 5)
- PRPH (peripherin)
- TARS2 (threonyl-tRNA synthetase 2, mitochondrial)
- CDC25A (cell division cycle 25A)
- DHX34 (DExH-box helicase 34)
- ZDHHC14 (zDHHC palmitoyltransferase 14)
- FRK (fyn related Src family tyrosine kinase)
- LOC100286895 (cell division cycle 27 homolog pseudogene)
- SYNGR1 (synaptogyrin 1)
- MMP19 (matrix metallopeptidase 19)
- OGFR (opioid growth factor receptor)
- PELI1 (pellino E3 ubiquitin protein ligase 1)
- ALPG (alkaline phosphatase, germ cell)
- SEMA3B (semaphorin 3B)
- B4GALT4 (beta-1,4-galactosyltransferase 4)
- BMERB1 (bMERB domain containing 1)
- FBLN1 (fibulin 1)
- INHA (inhibin subunit alpha)
- ALDH7A1 (aldehyde dehydrogenase 7 family member A1)
- RALGDS (ral guanine nucleotide dissociation stimulator)
- G3BP1 (G3BP stress granule assembly factor 1)
- JAG2 (jagged canonical Notch ligand 2)
- IPO8 (importin 8)
- STK17B (serine/threonine kinase 17b)
- CABIN1 (calcineurin binding protein 1)
- ENTPD7 (ectonucleoside triphosphate diphosphohydrolase 7)
- GNL3L (G protein nucleolar 3 like)
- PRDX2 (peroxiredoxin 2)
- EXPH5 (exophilin 5)
- CA5BP1 (carbonic anhydrase 5B pseudogene 1)
- AKR1C1 (aldo-keto reductase family 1 member C1)
- IKZF1 (IKAROS family zinc finger 1)
- DCAF13 (DDB1 and CUL4 associated factor 13)
- ALDH3B1 (aldehyde dehydrogenase 3 family member B1)
- USB1 (U6 snRNA biogenesis phosphodiesterase 1)
- ATF6B (activating transcription factor 6 beta)
- ECE1 (endothelin converting enzyme 1)
- HNRNPA3P1 (heterogeneous nuclear ribonucleoprotein A3 pseudogene 1)
- ZBTB43 (zinc finger and BTB domain containing 43)
- PPP5C (protein phosphatase 5 catalytic subunit)
- ARAP2 (ArfGAP with RhoGAP domain, ankyrin repeat and PH domain 2)
- ZNF10 (zinc finger protein 10)
- FGFR2 (fibroblast growth factor receptor 2)
- SMARCA2 (SWI/SNF related BAF chromatin remodeling complex subunit ATPase 2)
- SLC7A11 (solute carrier family 7 member 11)
- CRLF1 (cytokine receptor like factor 1)
- LMF2 (lipase maturation factor 2)
- IQCK (IQ motif containing K)
- HCG4 (HLA complex group 4)
- ZBTB7A (zinc finger and BTB domain containing 7A)

Decreased expression (95):
ABHD18 ABHD4 AGO1 AP1G2 ARFGAP3 ARHGAP45 ASH1L B4GALNT1 BAK1 BICRA BIN3 BTF3P11 CAPG CBX4 CCNJ CDK9 CINP CLDN9 CNKSR1 COL4A5 CORO2A CTNNBIP1 CYP27B1 DDB1 DVL1
E4F1 ECHDC3 EPN3 ERCC5 ERN2 FAAP24 FBRS FBXO31 FOXRED2 FUZ GFPT2 GMEB1 H2BC10 HEATR3 JRKL KCNK15 KMT5A KRI1 KRT13 KYAT1 MAP3K14 MNT MOSPD3 MTERF1 MXD3
NUDT2 OCEL1 OXTR P2RX5 PDLIM2 PIGL PLA2G10 PLCXD1 PMP22 POLH POLR1B PP14571 RAB3IL1 RAD54L2 REEP4 RNF31 RPS17P5 RSPH14 SCAI SERPINA3 SGK1 SIRAL2 SMCO4 STEEP1 SULT2B1
SUV39H2 TDRD1 TEAD3 TRAF2 TRAIP TRAPPC13 TWSG1 UAP1L1 UBXN6 URB2 USP18 VASP WRN YEATS2 ZKSCAN3 ZNF552 ZNF574 ZNF623 ZNF675 ZNF8
